Gene set: Single Atlas Midbrain Parkinson GSE157783 1
Species: Homo sapiens
Database: Enrichr library RNAseq Automatic GEO Signatures Human
Study: GSE157783
Set type: genes differentially expressed between conditions of a GEO RNA-seq study

Up-regulated or higher (250):
HES5 TECTA OR7E128P MBNL3 PRR18 ANO4 RCAN3 SLC25A36 RP11-266L9.3 ENOSF1 OPALIN AP000936.1 AC013442.1 SEMA6D ICAM5 EIF2AP4 GOT2P2 ZNF536 MKRN3 ZNF876P VN1R83P PTER WASHC2FP DLX1 LIMA1
C8orf44 MTND1P16 TPT1P6 ZSCAN1 CYP4F62P RP11-478C6.6 KCNH8 COX15 ANK2 AMD1P2 ZMAT1 DCT ADAMTS8 NPIPB4 MEI4 TECPR2 PTK2B PDE8A SLC4A8 RP11-5G18.2 TREH C1orf94 GABRA4 DYSF STX18
RP11-159H10.1 CYCSP8 CIRBP AMYP1 GLOD5 LPGAT1 RAB6C-AS1 MAP10 C12orf56 SIK3 CHST13 ZGRF1 RP11-248J23.5 RP11-350G24.2 WIF1 NRBP2 MEOX1 POSTN MEIOB DNMT3B TDRD3 ABC7-42418200C9.1 CIMAP2 LINC02881 NKTR
FREY1 MTND5P1 AOX3P DIPK1C ARAP2 LY6K SLC9B1 LEMD1 MOBP MEGF6 ANK3 CAVIN4 ZNF449 LUC7L2 HERC2P7 CTC-830E23.1 CCDC138 MYEF2 RP11-195E2.1 MTATP6P16 CTA-253N17.1 RP11-454L9.2 FAM228A HMGB3 SYS1-DBNDD2
GARIN1B MIDN AC007677.2 DNM1L GOLGA8VP OR7E158P CCDC54 NBN SULT1A1 PATE1 GREB1L PPCDC LDB3 MAL2 RAD54L2 RP11-537I16.2 COX20P1 DBIL5P FBLN2 RP11-80I15.1 ATG14 LINC02572 C1QL1 PFKFB1 UACA
BP-2171C21.4 STK31 NEK3 HMGN2 GALNT4 USP17L22 HMGN1 MTMR7 AK5 SAPCD2 PTPDC1 TPTE2P5 MYH15 IZUMO4 MCAM WFDC3 YME1L1 VN1R12P ADHFE1 RUFY2 CIP2A PPFIA2 CTD-2372A4.1 FAM218A CAMK2A
FAM91A3P SLC35D3 COL9A3 DSC1 RP11-173M1.5 RPS3AP40 CPNE7 SPOCK1 IRAG1 CCNB3 FECH LRRCC1 DLX6 LMOD1 NKX2-4 GOLGA8B PITX2 RP11-153M3.1 NHLRC3 LYRM9 PARL STAG3 PRKAA1 OXCT2 CEP72
VEZT ZNF603P TUBB3 GDA RPL5P24 TP53TG5 ITIH3 FBXO7 TIA1 CTB-47B11.1 CAPN9 CYP7B1 RPS3AP42 YPEL4 JTBP1 RGPD8 MEX3B NOXA1 DDN GADD45G SFTA3 POLR2F OAZ3 RP11-690I21.1 FAM53A
DPH6 C17orf58 SH3D19 PLCH2 CCDC188 PLLP VAX1 NDUFA3P3 DUTP7 CHLSN ZFYVE16 RSRP1 ARX BRAP OR2C1 FFAR1 TSPAN16 ZDHHC19 BPIFC RASAL1 CCDC88A EEF1GP1 GTF2F2P1 TMEM121 AASS
HHIP LHX6 IGFN1 HECW2 TARBP1 MAGEB3 NKX2-1 RP11-336N8.3 ICA1L SVEP1 TRPM1 LONRF1 BCAT1 ZFP28 RPL35AP35 SCPEP1 PALM2AKAP2 RP5-937E21.8 VAX2 HPX FKTN ZNRD2 MTND5P8 BDNF AC015922.5

Down-regulated or lower (250):
ABI3, AC016831.6, ACP5, ADAM28, ADAM33, AKR1C1, AKR1C3, ALOX15B, ALOX5, APBB1IP, APOC2, ARHGAP24, ARHGAP45, ARHGAP9, ARID5A, ASB17, ATG16L2, BIN2, BLNK, BMP4, BTK, BTN3A3, C20orf96, C3, C3AR1,
C4A, C4B, CAPG, CD37, CD4, CD53, CD68, CD74, CD86, CDK11A, CEBPA, CH17-472G23.1, CHDH, CHI3L1, CHKB-CPT1B, CLDN7, COL27A1, COL5A3, COL8A2, COLGALT1, CPAMD8, CTSH, CTSS, CTSZ, CX3CR1,
CYBB, CYFIP1, CYP4F30P, CYTH4, DAB2, DDIT4L, DEF6, DHRS3, DHRS4, DMBT1, DNAJB1, DOCK2, DOCK8, EHF, EMP3, EN1, EN2, EVA1B, EVC2, EVX2, EZR, F5, FAM81B, FBP1, FBXO2,
FCER1G, FCGR2A, FCGRT, FERMT3, FKBP4, FLI1, FYB1, FZD2, GAB3, GJB2, GLIS3, GNA15, GOLGA5P1, GPR34, GPR65, GPSM3, GSDME, GYPC, H2BC11, H2BP1, H3C6, HCLS1, HIVEP3, HLA-DPA1, HLA-DPB1,
HLA-DQB1, HLA-DRA, HMBOX1, HMGB1P21, HOXB3, HPGDS, HSPA1A, HSPA1B, HSPA6, HSPB1, IKZF1, IL18, IQGAP2, IRF8, IRX1, IRX2, IRX2-DT, IRX3, ITGA5, ITGAM, ITGB2, ITPRIPL2, JADE2, JDP2, KCNJ5-AS1,
KCNQ1, KLHL21, KRT18P41, LAPTM5, LCP2, LGALS9, LHX9, LILRA4, LILRB1, LPAR5, LTBP2, LY86, MAB21L1, MAF, MEMO1P4, MKI67, MMP2, MS4A14, MS4A6A, MS4A7, MSH4, MSX2, MT1F, MT1H, MYBPH,
MYO1F, NCF1C, NCF2, NFATC2, NKAPL, NKX6-1, NLRP4, NOTCH2, NUPR1, ODAD3, OLFML3, P2RX7, PALD1, PARVG, PAX3, PAX8, PCDH18, PIK3R5, PLEK, POU3F4, POU4F2, PRKX, PTGS1, PTPN6, PTPRC,
PYCARD, RASAL3, RASSF10, RBM48, RELA, RGS10, RGS18, RHBDF2, RHOXF2, RIN3, RIPOR3, RNASE2, RNASET2, RP11-1167A19.6, RP11-124L9.1, RP11-157G21.2, RP11-212D19.5, RP11-439M15.1, RP11-445N18.3, RP11-452D12.1, RP11-605P22.1, RP11-848G14.5, RP4-612B18.3, RRAD, S100Z,
SAMSN1, SASH3, SERPINA5, SH3BP1, SLA, SLC15A3, SLC1A5, SLC2A5, SLC43A3, SLC5A3, SLC7A11, SMO, SNAI3, SNX18P3, SPHKAP, SPRY1, ST6GAL1, STEAP3, SYNM, TAL1, TBX18, TBXAS1, TFAP2B, TFAP2D, TFEC,
TGFB1, TGFBR3, TIFA, TLE3, TLR5, TLR6, TLR7, TMEM176A, TMEM176B, TMEM51, TMEM71, TOP2A, TPBG, TREM2, TREML1, TRIP10, TWIST2, TYROBP, VSIG4, WAS, WDFY4, WNT5A, ZFP36L1, ZNF467, ZRSR2P1
